Gene set: BRD-K37991163_-666_MCF7_6.0_h_10.0_um
Species: Homo sapiens
Database: Harmonizome dataset LINCS L1000 CMAP Signatures of Differentially Expressed Genes for Small Molecules
Set type: small molecule perturbation
Association: gene-small molecule associations by differential expression of gene following small molecule perturbation
Measurement: gene expression by L1000 assay

Increased expression (21):
- 1060P11.3
- ANKRD10 (ankyrin repeat domain 10)
- BTG1 (BTG anti-proliferation factor 1)
- CAV1 (caveolin 1)
- CHI3L1 (chitinase 3 like 1)
- CLC (Charcot-Leyden crystal galectin)
- CLDN10 (claudin 10)
- CPA3 (carboxypeptidase A3)
- CPB1 (carboxypeptidase B1)
- DDIT4 (DNA damage inducible transcript 4)
- GADD45A (growth arrest and DNA damage inducible alpha)
- GDF15 (growth differentiation factor 15)
- GUSBP11 (GUSB pseudogene 11)
- IGFBP5 (insulin like growth factor binding protein 5)
- JCHAIN (joining chain of multimeric IgA and IgM)
- MS4A3 (membrane spanning 4-domains A3)
- NEB (nebulin)
- NPTX2 (neuronal pentraxin 2)
- PDZK1IP1 (PDZK1 interacting protein 1)
- TSC22D3 (TSC22 domain family member 3)
- ZNF217 (zinc finger protein 217)

Decreased expression (9):
- SORD (sorbitol dehydrogenase)
- FOLR1 (folate receptor alpha)
- ALCAM (activated leukocyte cell adhesion molecule)
- TCF4 (transcription factor 4)
- SLC27A2 (solute carrier family 27 member 2)
- PDLIM1 (PDZ and LIM domain 1)
- CCDC85B (coiled-coil domain containing 85B)
- RPS4Y1 (ribosomal protein S4 Y-linked 1)
- PDLIM5 (PDZ and LIM domain 5)
